Organism: Homo sapiens
Source: Enrichr library LINCS L1000 Chem Pert
Set type: genes differentially expressed after treatment with a drug or compound
Resource: https://clue.io/

Up-regulated or higher (101):
SOS2 LAP3 ABI2 CACNG4 BCLAF1 GRID2 HNRNPAB ERO1A DHRS7 AP2S1 HSD17B11 CCR9 PAGR1 APOE ACOX3 EN1 AKR1B1 HEMK1 COPZ2 MNAT1 FBXL12 CAV1 TRIM13 SOX4 C2CD5
PHKB EDEM3 BRCA1 ZC3H7B HEY1 ALDH3A1 DDB2 ADCY2 CLCNKB ASRGL1 CDC14B MVB12B AFM EMC7 CPS1 CARMIL1 GYS1 MIR9-1HG DDIT4 MIA2 BTBD2 CACNG5 ARHGAP35 ANKRA2 CLDN7
CXCL3 ATP2B1 ATP1A1 NPRL3 EI24 ATP2A3 ANP32A CXCL5 C1QA COL1A1 AAGAB CYP3A43 CACNA1D STX1A GLP2R UBQLN2 CDC20 FTSJ1 CDH3 C5 SYK AAK1 SIRT3 STK10 C2orf68
APBB1 EIF6 ATXN10 C1QB HDGFL3 NOS3 ALDH7A1 JPT2 ARID5B CLPS DNTTIP2 CIB2 CCDC92 CEP72 ATF4 ADH5 HOMER2 EGFR CASP1 ABHD6 UTP14A CXCR6 CHMP1A EIF4B UBE2C
BCR

Down-regulated or lower (54):
- LAX1 (lymphocyte transmembrane adaptor 1)
- CREBBP (CREB binding lysine acetyltransferase)
- ACOX1 (acyl-CoA oxidase 1)
- AOX1 (aldehyde oxidase 1)
- BEX4 (brain expressed X-linked 4)
- ACOT7 (acyl-CoA thioesterase 7)
- IGFBP1 (insulin like growth factor binding protein 1)
- EED (embryonic ectoderm development)
- REEP4 (receptor accessory protein 4)
- HSPA13 (heat shock protein family A (Hsp70) member 13)
- GJD2 (gap junction protein delta 2)
- IGHM (immunoglobulin heavy constant mu)
- ACTR5 (actin related protein 5)
- CCN1 (cellular communication network factor 1)
- AKAP13 (A-kinase anchoring protein 13)
- LDB3 (LIM domain binding 3)
- UBE3C (ubiquitin protein ligase E3C)
- MELK (maternal embryonic leucine zipper kinase)
- ADAMTS2 (ADAM metallopeptidase with thrombospondin type 1 motif 2)
- PPP2R5D (protein phosphatase 2 regulatory subunit B'delta)
- DPF2 (double PHD fingers 2)
- ZNF821 (zinc finger protein 821)
- DYRK1B (dual specificity tyrosine phosphorylation regulated kinase 1B)
- HSPH1 (heat shock protein family H (Hsp110) member 1)
- TSPAN4 (tetraspanin 4)
- PLXNA1 (plexin A1)
- AKT1 (AKT serine/threonine kinase 1)
- ZNF862 (zinc finger protein 862)
- PLSCR2 (phospholipid scramblase 2)
- NRTN (neurturin)
- SLC29A1 (solute carrier family 29 member 1 (Augustine blood group))
- CHRNA2 (cholinergic receptor nicotinic alpha 2 subunit)
- PRKCI (protein kinase C iota)
- IL27RA (interleukin 27 receptor subunit alpha)
- BMAL1 (basic helix-loop-helix ARNT like 1)
- ST8SIA2 (ST8 alpha-N-acetyl-neuraminide alpha-2,8-sialyltransferase 2)
- CDKN2D (cyclin dependent kinase inhibitor 2D)
- IVD (isovaleryl-CoA dehydrogenase)
- IFRD2 (interferon related developmental regulator 2)
- CD164 (CD164 molecule)
- SNHG20 (small nucleolar RNA host gene 20)
- EIF4EBP1 (eukaryotic translation initiation factor 4E binding protein 1)
- AGGF1 (angiogenic factor with G-patch and FHA domains 1)
- HLA-DRA (major histocompatibility complex, class II, DR alpha)
- IGFBP2 (insulin like growth factor binding protein 2)
- FKBP1A (FKBP prolyl isomerase 1A)
- WDR83OS (WD repeat domain 83 opposite strand)
- ASPN (asporin)
- ZNF83 (zinc finger protein 83)
- RPL39L (ribosomal protein L39 like)
- CRK (CRK proto-oncogene, adaptor protein)
- NRSN2 (neurensin 2)
- GYG2 (glycogenin 2)
- KCNK7 (potassium two pore domain channel subfamily K member 7)

Gene set: CPC017 A549 6H-pd 407824-10.0
